Set: CPC006 MCF7 24H-e933505-88.8
Species: Homo sapiens
Database: Enrichr library LINCS L1000 Chem Pert
Set type: genes differentially expressed after treatment with a drug or compound
Resource: https://clue.io/

Up-regulated or higher (17):
- NUDT7 (nudix hydrolase 7)
- DAPK1 (death associated protein kinase 1)
- HNF4A (hepatocyte nuclear factor 4 alpha)
- FBXO9 (F-box protein 9)
- GPRASP3 (G protein-coupled receptor associated sorting protein family member 3)
- ADCYAP1 (adenylate cyclase activating polypeptide 1)
- DNM1L (dynamin 1L)
- LAMB4 (laminin subunit beta 4)
- PECR (peroxisomal trans-2-enoyl-CoA reductase)
- EYA2 (EYA transcriptional coactivator and phosphatase 2)
- SNCA (synuclein alpha)
- AFF1 (ALF transcription elongation factor 1)
- AHR (aryl hydrocarbon receptor)
- ERVMER34-1 (endogenous retrovirus group MER34 member 1, envelope)
- KRT5 (keratin 5)
- AKIRIN2-AS1
- CFH (complement factor H)

Down-regulated or lower (18):
- ADCY2 (adenylate cyclase 2)
- AGXT (alanine--glyoxylate aminotransferase)
- AMD1 (adenosylmethionine decarboxylase 1)
- ASGR1 (asialoglycoprotein receptor 1)
- CD7 (CD7 molecule)
- CDC16 (cell division cycle 16)
- CHRNA4 (cholinergic receptor nicotinic alpha 4 subunit)
- CLDN11 (claudin 11)
- COLGALT2 (collagen beta(1-O)galactosyltransferase 2)
- COPS5 (COP9 signalosome subunit 5)
- EHD2 (EH domain containing 2)
- EIF4EBP1 (eukaryotic translation initiation factor 4E binding protein 1)
- FN1 (fibronectin 1)
- GPAA1 (glycosylphosphatidylinositol anchor attachment 1)
- GPLD1 (glycosylphosphatidylinositol specific phospholipase D1)
- SGF29 (SAGA complex associated factor 29)
- TUBB6 (tubulin beta 6 class V)
- ZNF821 (zinc finger protein 821)
